Set: CPC006 SW948 6H-BRD-K37865504-10.0
Species: Homo sapiens
Database: Enrichr library LINCS L1000 Chem Pert
Set type: genes differentially expressed after treatment with a drug or compound
Resource: https://clue.io/

Up-regulated or higher (47):
ANKRA2, AP1M2, APOE, ASB4, ASB8, ATG9A, BATF, BBS4, BNC2, CACYBP, CAPZA2, CARMIL1, CCND1, CHRNA3, COL19A1, CREB3L1, DNAI2, DNAJC22, DNASE1L1, DOCK6, DPYSL3, DR1, DSG2, EEF1D, ERLIN1,
GAP43, GNAI3, HEBP1, HLF, HLTF, HNF4G, HTRA1, MELK, NAXD, NOTCH1, NTRK2, P2RY2, POLG2, PTK2B, RBCK1, RNH1, SH3BP5, SYNGR3, TCERG1, TFDP1, TRMT5, VIPAS39

Down-regulated or lower (27):
ADM AKT1 ASGR2 ATF5 ATP2B2 ATXN10 BZW1 CD163 CDKN2D COPS7B COPS8 DENR ETF1 GPX3 GTF2H2B IFT81 IQGAP1 LOC145678 NR4A2 PHC1 PHKB ZNF783 ZNF787 ZNF79 ZNHIT2
ZNHIT3 ZNHIT6
